Perturbed factor: ETS1 (DataSet_01_76)
Organism: Homo sapiens
Source: KnockTF
Method: differential expression after knockdown or knockout of a transcription factor or cofactor; direction is not given

Most changed genes, in the source's order (500):
A2M, NFATC2, CPN1, CHRNA9, SHISA2, KRT14, UTS2, SYNM, WNK4, PHLDB2, CTSK, ROPN1, PDZD2, LYPD1, H2AC6, INAVA, IL1A, FCRLA, LOXL4, ROPN1B, MGP, ARNT2, CAV1, LOC728392, SNAI2,
S100B, TXK, CRISPLD1, GRAMD2B, GEM, NR2F1, IFIT1, BIRC3, NUPR1, LPCAT1, IGFBP4, FAM20C, HMCN1, PHLPP1, TAC1, EFEMP1, CNTN4, CTH, HSPA2, OLFML3, SYTL2, IL20RB, GDF15, INHBE, FGFBP2,
NANOS1, TNS3, MITF, CCNE2, LRRK2, CNRIP1, ITGA9, SECTM1, DNM1, TSLP, PGCKA1, ABCB4, NRGN, FASN, LOC100190986, PREX1, SLITRK5, SIPA1L2, ASS1, ANK3, ATP6V0A4, PCDH7, RXRG, SERPIND1, DENND2B,
ETS1, MARCKSL1, REEP1, POLR2A, ECM2, BFSP1, PSPH, ABAT, PRKAR2B, TJP2, CITED2, HKDC1, TENT5A, CLIP3, HECTD3, BAMBI, EMILIN1, PCNA, CCN1, CEBPG, JAG1, NT5DC2, SNTB2, MAP2K6, SACK1D,
ERN1, PDE3A, PCDH9, IFRD1, MEF2C, ALDH1L2, NIBAN1, CHST2, PFKFB3, RAVER1, JAKMIP2, FAM111A, ARID5B, TMEM98, RBM34, TFAP2B, MAGED1, ECM1, COL8A1, CAMTA2, EXTL1, DDIT3, WDR6, TIMP2, GAS1,
PTCH1, TRIB3, SLC7A11, PMAIP1, TRAF1, VWA5A, UBE2QL1, NMU, COL6A3, TLE4, ADAMTS1, GRB10, CSRP2, ORAI3, AKAP12, FHOD3, CYB5R2, BMP2, CD200, TRIB2, FZD7, RNF157, PYROXD2, ASF1B, ARHGEF26,
CCPG1, SYT1, SF1, TMEM268, CCDC112, NDRG4, SOX11, SLC1A1, OBSL1, AREG, NIPSNAP3B, ANKFN1, POLE, POM121C, CD55, SRRT, PLEKHA4, GFPT1, CACNB3, SRGN, NFIX, ROPN1L, TUBE1, MEOX2, HTRA1,
PDZRN3, TRIM28, THBS1, ASB9, C5orf58, PAQR5, DNM3, ZNF618, POLR2L, PRSS23, TMEM17, NFIL3, CEP70, SCD5, LIAT1, PLEKHO1, EYA1, PCDH18, SLFN5, KLF4, TNS2, LIF, UBAP2L, SERPINE1, GPT2,
DAG1, CNIH3, HEY2, CSGALNACT1, GBF1, NHSL3, SLC31A1, PTOV1, MAP1B, ZNF367, AP1M1, BEX2, ZNF184, GMNN, MIX23, SOX10, ABHD15, TPK1, CDCP1, GINS1, OPHN1, PRR12, HSPA12A, FHOD1, FABP7,
GJA5, TCN1, CADM1, CMPK2, C1GALT1, ZNF503, S100P, LRRC4B, FN1, PTGR2, CD74, SELENON, BLTP3A, CARD6, CALR, GYS1, SSBP3, HCG11, FAM78B, PKD2, CCN2, STON1, CDKN2C, SGK1, TMCC3,
ART3, PDGFRL, DSCC1, RHPN2, SLITRK6, IL7R, HAPLN1, BMS1P1, FZD1, FAM241A, ABCA1, CDR2L, HOXC6, DPYSL2, KCNJ2, FGFR3, SLC3A2, TSPAN11, RTN2, TBX2, CFAP263, ANK2, ZYX, SRSF6, BCAT1,
SALL2, FEN1, LRRC17, PDLIM1, PLCD4, GBP2, TEAD3, KIRREL1, PKNOX2, GPX3, LOC100132891, PDE4D, HPDL, HSPE1, MRPS10, LIAS, EDNRA, NRN1, FCF1, STARD13, GLDC, TYRO3, ABCB10, FRMD6, SARS1,
CILK1, TNFRSF21, ZC3HAV1, TMEM267, SOX8, NCAPD3, TDRD7, STT3A, TRIM62, TMPRSS15, LINGO2, INHBA, SNRNP25, ZNF628, AFAP1L2, ALKBH8, MPPED2, MCM3, MC1R, SHROOM2, HCFC1R1, ZFP42, MDC1, MTHFD2, ZBTB42,
NRP1, FBN1, E2F8, VEGFA, UXS1, ENY2, PAQR3, PIP5K1C, PAK6-AS1, RALGDS, DUS4L, CDCA3, ANKRD13B, COL15A1, PLSCR4, HERPUD1, FEZ1, SESN2, TSPAN12, DNAJC17, ODAD4, CDK18, PLAC8, PXK, S100A1,
GLT8D2, SLC22A15, TSHZ1, PRICKLE2, PPP1R15A, HSPA13, ZC3H18, ATF3, LAMP3, PTPDC1, RAVER2, EFNA4, NCALD, FAM89B, COXFA4L3, YPEL3, GRPEL2, ACSS3, PPP1R14C, ASAP3, FAM24B, SMOX, MT1X, UBL7, ANPEP,
TMEM47, FGF2, DNAJA1, PLAAT1, MISO1, IL11, ADCY3, UBA1, KIAA0040, CERCAM, CXCL2, FOXO4, ANLN, FLNA, ARHGEF11, MMP1, YARS1, RUSC2, COL12A1, TMTC2, CAPN5, BTN3A3, MLLT3, ULK1, HINT3,
RBCK1, HDAC7, PLXNB3, SPTAN1, MAP7D1, ENPP2, C17orf75, MYH10, MYBL1, GPR160, LIMD2, COL27A1, LARP6, ZNF267, RAB20, TM4SF1, OLFML2A, RABL3, SLC5A3, SLC26A2, SERPINF1, MANEAL, SMTN, B3GNT5, NBL1,
GRINA, TCF19, ZNF526, CIMIP2C, RNF150, RAI1, CCNB1IP1, GADD45A, IL18, OAF, TMC7, CXCL3, ZNF608, MAF, CHST12, TIAM1, CD1D, ZNF397, TMEM154, EIF5, TBC1D4, PTHLH, STING1, SGCG, GBA3,
CNP, ACSL1, MYBL2, PNPLA6, SPRR2B, PLP1, BNC2, WNT5A, PEBP1, RBM12, RCAN1, KANK2, H2AX, PAG1, H2BC21, COQ8A, TMEM131L, ANKRD34A, PYROXD1, RBPMS, ERBB2, SFRP1, PMEPA1, BCHE, MAP2K2,
LMNB1, HOXC13, UFM1, ITGA10, ARRB2, SVIL, EGR1, CDKAL1, CIC, IRX3, STARD4, SF3B3, DNAH14, EAF1, ZNF362, CHIC2, HCP5, BEND3, GDF11, HLA-DMA, C1orf21, STAT6, PPM1H, S100A3, MMP10
